Set: Ponatinib
Species: Homo sapiens
Database: Enrichr library LINCS L1000 Chem Pert Consensus Sigs
Set type: genes differentially expressed after treatment with a drug or compound
Resource: https://maayanlab.cloud/sigcom-lincs/#/Download

Up-regulated or higher (232):
PTGIS, PCP4, OLFML2A, MXRA5, ZCCHC8, TCEA1, CCNB1IP1, CLIC5, PSPH, WT1, RAD51AP1, LZTS3, SLC2A10, DPYS, PPM1H, SH3YL1, SLC7A8, MFAP4, KRCC1, AUTS2, PARP2, PHYH, OGT, GRB10, NFYB,
PKP4, ACAT2, DDIT4, QPRT, SQLE, CYP51A1, CALB1, TBL1X, THY1, HTRA1, PSIP1, RAD21, XBP1, PATZ1, PCK2, TPD52L1, EIF1AY, POSTN, TNS3, HMGN3, KIF15, GOT1, ATF4, ECI1, MTHFD2,
HSPA13, PRUNE2, CEBPB, PBX1, PBLD, PDLIM2, PODXL, KDM5D, ERP29, ASNS, SLC7A1, ZSCAN18, KAT8, SORBS2, FCHSD2, CCNB2, TOP2A, CDH1, WASF1, IFRD1, ASAH1, PIK3C2B, MFAP5, CDC42BPA, FOXM1,
DDIT3, HAUS4, CXCL12, SGCE, SLC1A5, SLC4A4, HNRNPH3, NQO2, SLC7A5, HMGB2, REPIN1, NPY1R, IDH1, GRIA2, CRTC3, TOX, ESRP1, PEG10, POMZP3, SIAH1, CBS, CRISP3, MSL2, MEIS1, CDK14,
ENPEP, HIRIP3, BHMT, HDAC9, USP1, GNAQ, CHAC1, SCD, COG7, TRIB3, MSMO1, VEGFA, HAX1, C1S, TIMM9, CASD1, FOLR1, BEX4, TSC22D3, SLC2A4RG, ALDH6A1, TSPAN7, STK38L, TCF7L1, CX3CL1,
NCOA2, DEK, PAH, PPM1B, NME4, FRZB, CTDSPL, KAZN, SORBS3, SLC3A2, HERPUD1, CEBPG, STC2, AEBP1, BCAT1, ACTA2, DDAH1, CBX5, ZFAND1, SYBU, ADGRG1, TAGLN, SLC7A11, SLC7A7, XPOT,
PPP1R3C, NPIPA1, EIF2S2, NUP210, RNF187, NIPSNAP2, FXYD2, IGFBP2, XYLT1, VLDLR, SIRPA, DEPTOR, DNAJC12, PARP6, PLEKHF2, NUPR1, PDZK1IP1, EIF4EBP1, SLC1A4, THBS2, MMP7, SULF1, MYH10, GGCT, SHMT2,
MYO1D, JCHAIN, LMO4, LONP1, HIRA, TMT1A, ANK2, RNF130, ZFP36L2, EXOSC8, CREBBP, SLC38A1, CLIC4, RPS4Y1, TRAF5, PSAT1, GNAS, RHOT1, PLCXD1, COBLL1, MGP, UBE2C, RSL24D1, PHGDH, PRSS8,
PROM1, BGN, ATXN10, ID2, PLCB1, MUC16, LGALS2, OLFML3, TMEM267, HMGCS1, CDKN1B, GREM1, CTH, NOX4, IGFBP5, LRRC8D, CXCL14, EPYC, DIPK1A, ASS1, CRYAB, MPO, ALDH2, HDDC2, C2CD5,
PYCARD, ASPN, INHBE, GSE1, TEK, BLVRB, PYCR1

Down-regulated or lower (245):
PLIN2, GLIPR1, PPIF, SERPINB5, ADRB2, TGFA, PHLDA2, NEFH, BCAP31, CAV1, CXCL8, ITGA6, GLA, HSPH1, STAR, ANPEP, TM4SF1, IER3, IL6, HK2, BIK, HES1, FCGR3B, AKAP12, AREG,
TUBA4A, MAF, SH3BGRL3, ANXA5, TUBB3, SDC4, NPC1, LAMA4, MCAM, F2RL1, CAV2, EIF4G1, PPARG, KRT17, CCL20, ARL14, SRPX, IFI16, IFI6, TSPAN1, WWTR1, TBC1D9, S100A9, PDLIM4, EGR2,
ATP6V0B, MAGEA3, ABCA1, ABHD2, MAFF, SRPX2, TNFRSF10B, CDC42, STK17A, CXCL1, LOXL2, PFKFB3, CPM, MBOAT7, DUSP6, TREM1, PLEK2, LPXN, PLAUR, IL1B, JUNB, GNG11, CEMIP2, CDKN1A, EFHD2,
NMB, BCL10, ZNF185, LAMB1, UAP1, CXCL6, RHOB, EDN3, ANGPTL4, ALDH1A2, JPT1, MMP1, PLOD2, CCN2, MMP3, PTGES, MAGEA1, UBE2S, STOM, SERPINA3, SPP1, MYCBP, TRIB1, KRT18, IL13RA2,
TGM2, S100A2, NR4A2, PLAU, S100A8, TMEM100, UCP2, KYNU, CGA, ALDOA, FOSL1, SLC20A1, FUCA1, DCBLD2, PTHLH, BMP2, TFPI, HSPA4L, BCL2A1, LAMA3, HSPA1A, MARCKSL1, NT5E, MAGEA12, STX1A,
ELK3, TNC, G0S2, S100P, ID1, TGFBI, STC1, TOP1, CXCL3, BAG3, PGK1, GPRC5A, GOLM1, TKTL1, HSD11B1, SOX9, KRT19, C1GALT1C1, SIK1, ODC1, DLK1, LAMC1, CCT4, NDRG1, LRP10,
ITGB3, LAMC2, EPHA2, NR4A1, LIF, IFI27, CSGALNACT1, MMP10, ITIH5, ID3, TUBB4B, PMP22, PHLDA1, BTG2, IL11, SAT1, LAPTM5, EGR1, MAGEB2, PLAT, DNAJA1, MMD, KCNJ15, PFKP, CCN1,
FNDC3B, HSPA6, SPRR3, TSPAN5, FABP4, PLA2G2A, ADM, THBD, SRGN, ALDH1A3, CCL18, CD59, SDC2, WNT5A, SPOCK1, PROCR, SLC43A3, PTGS2, HSPA8, DHRS2, F3, ORMDL2, DUSP4, ISG20, HBEGF,
SLC2A1, EFNB2, SLC22A4, CLEC2B, MAGEA6, SERPINE1, TNFRSF12A, GEM, ADIRF, CTSC, CXCL5, ATP1B3, EIF5A, MMP12, BAZ1A, DIRAS3, EGR3, PI3, FOSB, RGS2, CD9, HMGA1, LAMB3, ENC1, PNP,
RER1, EGLN1, PRF1, COQ10B, ISG15, TOMM34, ABHD3, TNFAIP3, DUSP5, CHST11, TBX3, AIM2, TUBB2A, TIAM1, COL7A1, SMAD3, TIPARP, HSPD1, TENT5A, HS3ST1
